# CA-67-XI76_0.1uM

Organism: Homo sapiens
Source: Harmonizome dataset NIBR DRUG-seq U2OS MoA Box Gene Expression Profiles
Set type: drug perturbation
Association: gene-drug perturbation associations by differential expression of gene following drug perturbation
Measurement: gene expression by RNA-seq

Dose=0.1uM, Racepinefrine, (S)- (Novartis, 247704)

Increased expression (5):
- RHOG (ras homolog family member G)
- RAB8A (RAB8A, member RAS oncogene family)
- PSMD12 (proteasome 26S subunit, non-ATPase 12)
- LRCH2 (leucine rich repeats and calponin homology domain containing 2)
- MEA1 (male-enhanced antigen 1)

Decreased expression (4):
WNT6, ZC3HAV1, NPPB, JPT1

Link: https://pubchem.ncbi.nlm.nih.gov/compound/247704
